# Hydroxyurea-400 mg/kg in Saline-Rat-Spleen-3d

Organism: Rattus norvegicus
Source: Enrichr library DrugMatrix
Set type: genes differentially expressed in rat or human cells and tissues after a compound
Resource: https://ntp.niehs.nih.gov/drugmatrix/

Up-regulated or higher (295):
Abcc1 Abhd8 Abi1 Ackr3 Acp5 Adgre5 Adi1 Adra1b Aif1 Akap4 Akr1b1 Alpk3 Anapc2 Angel2 Anxa1 Apoa1 Apoe Arap1 Arf4 Arhgap27 Arhgap39 Asic3 Asxl1 Atp1a3 Atp1b3
Atp5mc2 Atp5pb B3gnt7 Baat Banf1 Bin1 Bltp1 Brd2 Bri3 Bsg C17h6orf62-ps1 C1qc C9h2orf69 Capn15 Capn9 Cavin1 Ccdc47 Ccl5 Ccl6 Ccng1 Cd40 Cd48 Cd5 Cd53 Cd63
Cd8a Cd8b Cdc42 Cdk19 Ceacam9 Cept1 Cert1 Chd3 Chd4 Clic2 Clk4 Clu Cmc1 Cnp Copa Copb2 Cops4 Cops9 Cox5a Cox7a2l Cp Cstb Ctla2a Ctsc Ctss
Cxcl10 Cxcl11 Cxxc5 Cyp1a1 Dapk1 Ddx24 Ddx27 Degs1 Dock8 Dram2 Dusp2 Dusp7 Dynll1 Entrep3 Faap24 Fbxw11 Fcgr3a Fermt3 Fkbp1a Fmnl1 Fndc3a Foxa3 Foxn3 Fth1 Gatad2b
Gdi2 Ghdc Glcci1 Gldc Glul Golga7 Gorasp1 Gpha2 Gsta2 Gstp1 Gstt3 Hand1 Herpud1 Hfe Hmgn3 Hmox1 Hnrnpa1 Hprt1 Hrg Hrk Hspa8 Iars1 Ibsp Id3 Idh3g
Il2rb Il2rg Impact Inpp5b Ipo7 Irf1 Itgb2 Jak3 Katnbl1 Kcna2 Pnp Lage3 Laptm5 Lat Lck Ldha Ldhal1 Leng9 LOC100910973 LOC120101643 LOC366772 LOC498277 LOC641523 LOC685548 Ltbp4
Maf Map2k1 Map3k12 Map4k2 Marcksl1 Mbd3 Mbtps1 Mcm3ap Mgat1 Mgat3 Mllt6 Mob1a Mpc1 Mpnd Mrps5 Mtus1 Myh9 Myo9b Ncoa1 Ndufb10 Nedd4 Nedd8 Nfkb1 Cbfb Nherf1
Npm1 Nptxr Npy Nrep Ola1 Ostf1 Pabir1 Papss1 Pcmtd2 Pcna Pcsk7 Pgam1 Pgap6 Pilrb2l2 Pip5k1c Pkd2 Pkib Pklr Plac8 Plcg1 Pld2 Pnrc1 Pnrc2 Poglut3 Pola2
Polr1h Ppp1ca Ppp1cc Ppp1r18 Ppp2r1b Ppp4r3a Prdx1 Prpsap2 Prr14l Psma1 Psma6 Psmb10 Psmb9 Psmd11 Psme1 Ptpn7 Ptprc Ptpro Pttg1ip Rab11b Rab3ip Rack1 Rai14 Rasa3 Rassf5
Rgs19 Rheb Rhoc Rhog Ripk3 Rnasek Rpl10a Rpl12 Rpl39 Rpl6 Rps19 Rrp7a RT1-Da RT1-DMa Sars1 Scn4a Sec11a Selenop Septin1 Serpinb9 Serpini2 Setd1a Sft2d1 Sh2b1 Sh2d3c
Shank3 Shisa5 Shmt2 Slc35b2 Slc7a12 Slk Smad5 Smim14 Smim7 Snrpel1 Spic Spon2 Sptbn1 Srsf11 Sstr2 Stap1 Stx1b Tbc1d2b Tbca Tent2 Timp2 Tjp1 Tln1 Tln2 Tmem176a
Tmt1a Tnf Tnfsf12 Tp53 Tpm4 Traf3ip3 Tram1 Trim5 Trnt1 Tuba1b Usp2 Vamp4 Vcam1 Vps25 Vps29 Vps51 Wipf1 Ythdf3 Zcchc7 Zmynd8

Down-regulated or lower (305):
Abcb10 Abtb1 Acyp1 Adora3 Adsl Akap17a Akr1a1 Alad Alas2 Alox15 Amfr Amy2-ps2 Anapc5 Ankrd13c Anp32e Ap2m1 Arhgdib Arl6ip5 Atg12 Atosb Atp5f1a Atp5f1c Atp5mc1 Atp5mf Atp6v0b
B3GNT1 Bach1 Bcas2 Bnip3l Bpgm Brk1 Brox C1h9orf40 C1qa C1qb Ca2 Carhsp1 Ccna2 Cd37 Cd3d Cd74 Cdca4 Cdh1 Cdipt Cdk1 Cdkn2c Cdr2 Cela1 Cenpt Cfl1
Cic Clps Clta Cmtr1 Cnn2 Cnot8 Cnppd1 Cox7b Cpa1 Cpb1 Cpeb4 Cr1l Creg1 Csde1 Cxcl12 Ddx6 Dhrs1 Dhrs11 Diaph1 Dnajc8 Dnajc9 Dnase1l3 Dut Ece1 Eef1b2
Eef1g Eef2 Eif3g Eif3h Eif5 ELA2 Emb Etf1 Ewsr1 Fam117a Fam120a Fam89b Fbl Fbxo7 Fcgrt Fcmr Fcna Fech Fen1 Fn3k Fos Fsaf1 Furin Gabarap Gadd45a
Galnt2 Gata1 Gclm Gda Glod5 Gmfg Gp2 Gpcpd1 Gpsm3 Grn Guk1 Gypc H2az2 Haus4 Hbs1l Hdac1 Hemgn Hk1 Hmbs Hmga2 Hmgb1 Hmgb2 Hmgn1 Hnrnpk Hspa5
Ifrd2 Ikzf5 Ints14 Ip6k1 Irak1 Irf2bpl Irf7 Isca1 Jchain Jmjd1c Kcnn4 Kel Khk Lcp1 Limd2 LOC120102456 Lrg1 Lyl1 Lyz2 Memo1 Mgp Mier1 Minpp1 Mki67 Mkrn1
Mmp14 Mpp1 Mpst Mrpl28 Mrps35 Msrb1 Mta2 Mthfd2 Mybl2 Nap1l1 Nap1l4 Ndufb8 Ndufv2 Nedd4l Nfe2 Nlgn2 Nme2 Nop53 Nsun2 Nxt1 Os9 Pacc1 Pcbp1 Pck2 Pecr
Phospho1 Pla2g1b Plcl2 Pon2 Popdc2 Ppp2cb Prc1 Prdx2 Prelid1 Prg2 Prph Prr13 Psenen Psma5 Psmb3 Psmb4 Psmc2 Psmc4 Psmd13 Psmd2 Psme2 Psme4 Ptp4a3 Ptpa Ptpn6
Pts Puf60 Qki Raly Ran Rbbp7 Rbm3 Rbm39 Rbm8a Rec114 Rfc1 RGD1561181 RGD1564906 Rnasel Rnaset2 Rnf10 Rnps1 Rpia Rpl23 Rpl29 Rpl32 Rpl35a Rps10 Rps15 Rps17
Rps3a Rps5 Rps6 Rps7-ps20 Rps8 Rpsa Rrm1 Rsad2 RT1-DMb S100a4 S100a9 Sdhb Secisbp2l Selenoh Septin9 Sert1 Sf3b2 Sfpq Sh3bgrl3 Sike1 Slpi Smap2 Smox Snx3 Snx5
Sod1 Son Sparc Spop Stat2 Stk10 Stmn1 Stmp1 Strn4 Sumo3 Sycn Sypl1 Tacc3 Tacr1 Tagln2 Tcp11l2 Tfam Tfrc Tmcc2 Tmem14c Tmem256 Tmem50a Tmod1 Top1 Tprg1l
Tpt1 Trak2 Trappc1 Tsc22d4 Tubb4b Tubb5 Txn1 Uba2 Ube2j2 Ubl3 Ucp2 Uqcrh Urah Urod Use1 Usp7 Vdac3 Vim Wbp2 Wdr1 Xpo1 Xpo7 Ybx1 Ybx3 Ypel4
Ywhah Zc3h15-ps3 Zfand6 Zfp36l2 Zfx
